Organism: Homo sapiens
Source: Enrichr library LINCS L1000 Chem Pert
Set type: genes differentially expressed after treatment with a drug or compound
Resource: https://clue.io/

Up-regulated or higher (71):
- AAGAB (alpha and gamma adaptin binding protein)
- AAK1 (AP2 associated kinase 1)
- ADAT1 (adenosine deaminase tRNA specific 1)
- AGL (amylo-alpha-1,6-glucosidase and 4-alpha-glucanotransferase)
- AKAP13 (A-kinase anchoring protein 13)
- ALG12 (ALG12 alpha-1,6-mannosyltransferase)
- AP1M2 (adaptor related protein complex 1 subunit mu 2)
- ARHGAP4 (Rho GTPase activating protein 4)
- ARL6IP4 (ARF like GTPase 6 interacting protein 4)
- B4GALT7 (beta-1,4-galactosyltransferase 7)
- BAX (BCL2 associated X, apoptosis regulator)
- BAZ2A (bromodomain adjacent to zinc finger domain 2A)
- BCL6 (BCL6 transcription repressor)
- BRD4 (bromodomain containing 4)
- C6orf47 (chromosome 6 open reading frame 47)
- CAND1 (cullin associated and neddylation dissociated 1)
- CELA2B (chymotrypsin like elastase 2B)
- CEP131 (centrosomal protein 131)
- CHMP1B (charged multivesicular body protein 1B)
- CHRNG (cholinergic receptor nicotinic gamma subunit)
- CLDN14 (claudin 14)
- CLDN7 (claudin 7)
- CLEC16A (C-type lectin domain containing 16A)
- CNMD (chondromodulin)
- CNPY2 (canopy FGF signaling regulator 2)
- COL5A3 (collagen type V alpha 3 chain)
- CTRB2 (chymotrypsinogen B2)
- CUL9 (cullin 9)
- DCAF6 (DDB1 and CUL4 associated factor 6)
- DCAF8 (DDB1 and CUL4 associated factor 8)
- DENND3 (DENN domain containing 3)
- DLEC1 (DLEC1 cilia and flagella associated protein)
- DNAI2 (dynein axonemal intermediate chain 2)
- DNTTIP2 (deoxynucleotidyltransferase terminal interacting protein 2)
- EIF4B (eukaryotic translation initiation factor 4B)
- EPHA3 (EPH receptor A3)
- ERG (ETS transcription factor ERG)
- GNAS (GNAS complex locus)
- GOLGB1 (golgin B1)
- GPAA1 (glycosylphosphatidylinositol anchor attachment 1)
- GPRASP3 (G protein-coupled receptor associated sorting protein family member 3)
- HTR5A (5-hydroxytryptamine receptor 5A)
- KLHL21 (kelch like family member 21)
- LIMK2 (LIM domain kinase 2)
- NALF2 (NALCN channel auxiliary factor 2)
- NPRL3 (NPR3 like, GATOR1 complex subunit)
- NTRK2 (neurotrophic receptor tyrosine kinase 2)
- NUP93 (nucleoporin 93)
- OTOF (otoferlin)
- POLR1HASP (POLR1H antisense, pseudogene)
- RRP1B (ribosomal RNA processing 1B)
- SGF29 (SAGA complex associated factor 29)
- SH3BP5 (SH3 domain binding protein 5)
- SPDL1 (spindle apparatus coiled-coil protein 1)
- STX1A (syntaxin 1A)
- SUB1 (SUB1 regulator of transcription)
- ZNF787 (zinc finger protein 787)
- ZNF839 (zinc finger protein 839)
- ZNF84 (zinc finger protein 84)
- ZNF93 (zinc finger protein 93)
- ZNHIT1 (zinc finger HIT-type containing 1)
- ZNHIT2 (zinc finger HIT-type containing 2)
- ZNHIT6 (zinc finger HIT-type containing 6)
- ZNRF4 (zinc and ring finger 4)
- ZP2 (zona pellucida glycoprotein 2)
- ZPBP (zona pellucida binding protein)
- ZRSR2 (zinc finger CCCH-type, RNA binding motif and serine/arginine rich 2)
- ZSCAN12 (zinc finger and SCAN domain containing 12)
- ZSCAN16 (zinc finger and SCAN domain containing 16)
- ZYX (zyxin)
- ZZEF1 (zinc finger ZZ-type and EF-hand domain containing 1)

Down-regulated or lower (104):
ABCE1 ABR ACADL ACTL6B ACTL7A ADAMTS7 ADH5 AGER AIF1 AKR1C3 ALDH18A1 ALDOA ANK1 ANKRD12 ANO10 APEH ASPH ASRGL1 ATP2B2 ATP5MJ ATXN10 AUP1 BEX4 BLK BMP15
BNC2 BTNL2 CACNA1I CALU CALY CASKIN2 CCDC144A CCDC91 CD81 CD8B CDC16 CDH3 CDK13 CES3 CHTOP CLEC1B CLEC4A CLN3 CLOCK CMAS CNOT3 CNOT8 COG7 COPS2 COPS7B
COPS8 COX7B CRY2 DDX31 DHDDS DR1 DUSP3 EDEM1 EP300 ERAP1 ERGIC3 FERMT2 FLJ42627 GALE GOSR2 HTR3A HUNK IFT81 IGFBP1 IL27RA IL6ST JMJD7 KCND3 KCNJ16 KIF5C
LHCGR LLPH LOC100170939 LONP2 MAPK9 MEAK7 METTL4 NFKBIE NPHP1 NPHP4 NPHS1 NR3C1 NUP153 OPRPN PLS1 PPIA PRKCI PROS1 PUDP RAB11B RPAP1 RPL18 STUB1 SYTL2 TDRD3
TMCO1 UBE2L6 ZBTB24 ZNF132

Gene list: CPC016 A549 24H-vincristine sulfate-10.0
